Gene list: CPC006 WSUDLCL2 6H-BRD-K41859756-10.0
Species: Homo sapiens
Database: Enrichr library LINCS L1000 Chem Pert
Set type: genes differentially expressed after treatment with a drug or compound
Resource: https://clue.io/

Up-regulated or higher (84):
DCAF8, CCL18, APBB2, ACOT9, CLPP, EPHX2, MIF, HSPH1, CHML, ARHGDIB, HRC, BEX4, MELK, HSP90B1, NPAS2, ZNF468, ATG4B, PSG1, AURKA, OGT, BMP8A, ALMS1, IL27RA, NPM1, ADCY2,
GGCX, CA14, FKBP1A, GAA, B9D1, FBXO11, HNRNPR, RITA1, IFNAR1, GATA3, DHFR, HNRNPH2, GFI1B, DECR2, ITGB2, WNT6, POLG2, TSPAN3, ZW10, TMEM258, OXCT1, IGF2R, BSPRY, ISYNA1, FSD1,
NCAPD2, CDT1, IGHM, IDUA, MSX1, CORO1A, ANAPC5, CUL9, DDR2, ITGA8, SMYD3, DUSP26, GABBR2, COMMD4, CASKIN2, EDEM1, DICER1, ATP8B2, ZNF586, PPP2R5D, ARHGAP26, JAK3, CRYZ, FNBP1, CAST,
OGG1, PHGDH, ITCH, FOXF1, BNC2, CCND2, NREP, PRDM10, MPP3

Down-regulated or lower (67):
BBS4, BPHL, ARMH3, NRP1, CCKBR, DYRK1B, SESN1, FOXG1, MTCL1, DNAH9, SYK, FAM149B1, BTF3P11, PBX1, AUP1, RNMT, TCF12, PCBD1, PATJ, BHMT2, HMGCS1, ADAR, SMNDC1, CCHCR1, GRN,
FAM20B, AMDHD2, PSMG1, HDAC6, AHCYL2, FLJ42627, NRF1, PAFAH1B3, ALCAM, NALF2, CA4, LIMCH1, DUSP3, HS3ST1, LPGAT1, ACAA1, NUP160, ESR1, HESX1, HNRNPL, RAD9A, MSH6, AOAH, GDNF, CBX8,
BLVRA, CD27, DPT, CCDC15, BMP3, BMP7, FERMT2, PRELP, ATP9A, SHLD2, DOC2B, ATOX1, PAGR1, GPR65, GIT2, POU3F2, PNMA2
